TBL1XR1 (DataSet_02_178)
Homo sapiens, KnockTF

Method: differential expression after knockdown or knockout of a transcription factor or cofactor; direction is not given

Most changed genes, in the source's order (500):
SLC14A1, CACNA1C, ANKRD20A4P, MN1, CEP170P1, HUNK, ZNF827, PCNX2, MTUS1, COL4A3, PTPN3, CALY, RFPL1, CHRFAM7A, DISP3, ESYT3, EML1, GRIN1, CDHR2, GABRA2, ADARB2, KIF19, LOC400794, SFTPB, LY6G5C,
MYO10, ARHGEF10L, RND3, ZNF483, TMTC1, CRTAC1, ENPP6, TECTA, BOLL, HTR7P1, DUSP15, DKFZp434J0226, MBP, ABI3BP, FMOD, CALR3, CYP26B1, NIBAN3, RNF144B, MDGA2, RETREG1, PPP2R2C, AQP6, KRT222, ARHGEF38,
FRAS1, SCN5A, F2RL1, ZFP28, UBASH3B, DGKI, EBF1, GJA3, RNASE10, LAMA2, SAMD3, MYOF, LRATD2, CDHR4, PFN2, WDR86, TEKT3, DPYSL5, ADAMTSL1, TMEM163, TMEM221, ZNF793, JAG1, PAK6-AS1, DSC1,
AMZ1, ITGAL, TACR1, OVCH2, ATP13A5, DOCK5, HABP2, KCNH8, H4C4, ADCY4, ZBTB20, LSP1, TRAF3IP3, APCDD1L, H2BC20P, SLC36A2, TMEM59L, FAM41C, CD247, HAL, TSHZ2, RNF125, FAM153A, ZNF556, ARHGAP10,
BIRC7, BMP2, KLHL10, REPS2, SLC22A13, C11orf42, PAX5, STON1-GTF2A1L, CHI3L2, GSDMC, SH2D1A, TREM1, BCHE, VSNL1, CYP4F3, ANK2, ATP13A4, MOBP, CDYL2, PKD1L2, COL8A2, HAS1, CTNNA2, FAM194C, ST3GAL6,
CAMK2A, ATP1A4, GALNT14, FRG2B, ESR1, PSD2, SCN4B, P2RX2, FBN3, COL25A1, POPDC2, MAL2, ENKUR, ULK2, FAM153CP, PFKFB1, LYPD5, MAGEA5P, IL2RA, PDZD4, FAM186A, SYNE1, TDO2, METTL27, GNA15,
KLK10, LRFN3, THAP10, CDH26, EYS, ZNF385D, ZNF773, AKAP3, MYRF-AS1, ADAMTS17, XCL1, NPNT, KLK7, SUSD5, ZFR2, DGKB, FGD2, IL3, DACT1, RGS7, NFAM1, PLXDC1, KNDC1, FPGT-TNNI3K, BACE2,
LILRB4, PRAP1, MYO1H, LOC440173, NGEF, PRSS50, CLMN, CD4, DISP2, TRIM29, SIGLEC15, SLC12A3, DQX1, RTL5, PALLD, MUC6, PIWIL2, TRIM55, CRHR1, PTK6, CCNP, SCAMP5, FBXW10B, SERINC4, VIPR1,
LINC02908, DUOXA1, FAM110C, DLEC1, ANKK1, RNASE6, FUT2, LRRK1, SAMD13, KMO, CXCR4, GPR65, PPP1R3A, H3-5, GRM7, NOX5, MSH4, GATA3, MAN1C1, TMEM121, LCT, TMC2, CD200R1, LAMA4, TLR1,
DNAJC5G, DNAH12, FMN2, OTOA, PDE4D, CLVS1, ODAD3, SPATA13, PLPP1, CYP2D6, MATN2, CABP7, CHAD, CLCN1, BMAL2, CHRNA2, TACC2, MAGED4, KIF17, SEMA3G, TKTL2, SYNPO2L, HEG1, SLIT1, ACMSD,
CD160, CDKL5, SERPINF2, CD274, STK32A, ADCYAP1, SELENOV, RNF222, CADPS2, SOHLH1, LRRC32, COPZ2, DRD2, FSD1, ANKRD53, TTC9B, CIMIP2C, VEGFD, SAMD14, FBLIM1, TEKT5, NLRP7, ZFHX2, FEV, ARL11,
CRYBA2, PDZD9, KCNK6, CELF4, TBC1D3B, SULT4A1, KCTD17, PRSS22, HHLA2, RGS4, CPA4, NCAM1, FAM124A, ADAMTS12, DDAH1, ABCG1, FBXO40, PITX2, DCLK2, RTN4RL1, PMEPA1, DUSP6, NR1I2, EPS8, RANBP3L,
PDE7B, FAM133A, NPY6RP, SKAP1, GOLGA7B, ACTC1, PRR25, OR13H1, DSEL, NT5C1B, CIMIP2A, ABLIM1, CYP2U1, CYGB, LOC100129138, AS3MT, DPY19L2, PRDM16, MPP2, STAB2, KIRREL2, NRG2, FAM174B, IGFBP2, H1-1,
CLCN4, CCDC40, TNC, LRAT, SPSB1, LRRN3, LPO, CES4A, ALS2CL, ABCC6P1, LRP3, TSPAN7, PDLIM3, PRSS12, OR2Z1, KLRK1, LCN2, TMEM278, SLC67A1-AS, ATP4A, TMEM184A, TDRD6, KCNJ15, FXYD7, ALPL,
SLC30A8, SLC5A12, TSPAN18, ITPR2, HLA-DMA, ARG1, UBL4B, DNAH6, GDF9, MMEL1, PGM1, CACNB4, FLJ41941, SYPL2, KCNMB2, C1orf21, ZIC1, GPNMB, EPHA4, ARSI, H3C7, RHBDL2, MGAT5B, SLC4A5, ITGA10,
PLS3, PITX3, CAGE1, THBS4, CCL3L3, KLF8, GRM4, TMEFF2, CLCA1, PAPSS2, RTL9, NKAIN1, ENTREP2, DTX4, C12orf71, COL4A4, LRRTM2, TIE1, SLC38A3, TBC1D30, KHDC1L, IL1B, KRT2, VCAN, GNGT1,
CSF2, AKR1B10, WDFY4, SLC22A11, ARHGEF17, MRGPRE, BAIAP2L2, MTUS2, RASL10A, PRKCG, CTRC, ZC3H11D, CALHM3, NR3C2, C17orf107, DND1, FGF23, MARVELD2, ARC, UACA, STX19, TPRXL, RARB, RASGRF1, MTRNR2L3,
CBLIF, ITGA6, PRR5L, LOC100132215, DRGX, FGL1, TULP1, LY9, TTLL9, PRDM12, GAS2, EXTL1, FBXL16, IQSEC3, RRAGD, ATP8A1, TSPAN6, ITIH4, KLF12, TMEM220, C5AR1, BEX3, SLC26A4, ASIP, KCNT1,
LENEP, NDRG4, ACP3, ST6GALNAC3, DISC1, RAG2, CDH15, HOXC10, SMCR5, HTR7, GPX5, PRTG, SGCB, FARP1, CFAP95, HPGDS, OXCT2, CSGALNACT1, ZNF516, DNAJB13, IL11, TBC1D16, MVP, TLX1, OR2T8,
TEX56P, CFAP299, AEBP1, CD79B, LAMA3, GUCY2C, RASD2, ST8SIA5, SACK1C, ACE2, CKMT2, NTRK3, DMRTA2, PLEKHA6, RNF175, CPLX2, TDRD9, WNT9B, GRM2, HTR4, EN2, FAT3, CX3CR1, VAT1L, HTR3E
